Gene set: BRD-A49848186_-666_A375_6.0_h_10.0_um
Species: Homo sapiens
Database: Harmonizome dataset LINCS L1000 CMAP Signatures of Differentially Expressed Genes for Small Molecules
Set type: small molecule perturbation
Association: gene-small molecule associations by differential expression of gene following small molecule perturbation
Measurement: gene expression by L1000 assay

Increased expression (28):
- 1060P11.3
- ANO1 (anoctamin 1)
- APOB (apolipoprotein B)
- ATF3 (activating transcription factor 3)
- C7 (complement C7)
- CD200 (CD200 molecule)
- CEP15 (centrosomal protein 15)
- DLK1 (delta like non-canonical Notch ligand 1)
- DNAJB1 (DnaJ heat shock protein family (Hsp40) member B1)
- DUSP1 (dual specificity phosphatase 1)
- DUSP2 (dual specificity phosphatase 2)
- EGR1 (early growth response 1)
- FGG (fibrinogen gamma chain)
- FOS (Fos proto-oncogene, AP-1 transcription factor subunit)
- G0S2 (G0/G1 switch 2)
- GBP2 (guanylate binding protein 2)
- H2BC12 (H2B clustered histone 12)
- H2BC12L (H2B clustered histone 12 like)
- HSPA1A (heat shock protein family A (Hsp70) member 1A)
- HSPH1 (heat shock protein family H (Hsp110) member 1)
- ID2 (inhibitor of DNA binding 2)
- JUNB (JunB proto-oncogene, AP-1 transcription factor subunit)
- KRT18 (keratin 18)
- MAGEA3 (MAGE family member A3)
- MAGEA6 (MAGE family member A6)
- MT1F (metallothionein 1F)
- PDZD2 (PDZ domain containing 2)
- RBP1 (retinol binding protein 1)

Decreased expression (15):
CLIC4, EDEM1, IL6ST, KIF14, MAP7, NEBL, PMP22, PRKACB, PTGDS, RAD51C, S100P, SLC25A46, SLC7A11, SPOCK1, WFDC1
